LJP005 HEPG2 24H-PD-0325901-0.04
Homo sapiens, Enrichr library LINCS L1000 Chem Pert

Set type: genes differentially expressed after treatment with a drug or compound
Resource: https://clue.io/

Up-regulated or higher (146):
APOE, SLPI, GATM, MSMO1, HDAC6, TST, LOXL1, BDH2, GSTA4, CYP1B1, CCL4, BHMT, AUH, SLC27A2, TSKU, FBN2, TF, ABAT, PHYH, SLC47A1, FAXDC2, ACSF2, GOLGA8H, HMOX1, APOC1,
BST2, IL17RB, NUPR1, SULT1A2, FEZ1, SULT1A1, WWOX, ABCC5, EPHX1, ZNF91, FOLR1, TMEM97, IFITM1, ZNF586, CYTH1, ERBB2, FGFR3, GK, CES1, DMD, CFB, SERPINA1, KLHDC2, RAB29, AKR1C1,
AKR1C3, GSTA1, SELENOP, CDKN1C, FTH1, STXBP2, AKR1C2, SULT1C2, ABHD4, PCK1, KCNJ16, NFIL3, PGAP3, IGHMBP2, PDLIM1, FGG, TMT1A, GLUL, ABCA5, ABCC6, HOXA5, LGR4, IFIT1, ASS1, CDKN2C,
MAGED2, NREP, GM2A, ANXA9, LGALS3BP, MAMLD1, CLDN10, ALDH6A1, MAGED1, IFITM2, TXNIP, EBP, FARP1, OPN3, HMGN3, SEMA5A, FADS2, C5, REEP1, ADGRG2, DSP, C1orf115, HSDL2, GPRC5B, DBI,
RPS11, PHGDH, PDCD4, DEFB1, ANXA4, ACAA1, PECR, CEBPA, UBE2L6, BBOX1, FOXO4, HLA-DQA1, CXCL12, FADS1, DHCR7, SCD, ST6GALNAC2, ACACB, PDZK1, NBR1, UGT2B28, ID2, CCNG2, CCDC92, TM7SF2,
RAB9A, PBLD, CAT, MTSS1, PIK3R1, IMPA2, PYCARD, PAH, VAT1, FXYD2, APOM, ACAT2, SH3BGRL, RIDA, FAH, KNG1, GDPD5, MINDY1, QPRT, ACSL1, HMGCS1

Down-regulated or lower (139):
- STEAP1 (STEAP family member 1)
- NME1 (NME/NM23 nucleoside diphosphate kinase 1)
- PLAUR (plasminogen activator, urokinase receptor)
- SLC25A32 (solute carrier family 25 member 32)
- ADORA2B (adenosine A2b receptor)
- BMP4 (bone morphogenetic protein 4)
- THBS1 (thrombospondin 1)
- GRWD1 (glutamate rich WD repeat containing 1)
- MYC (MYC proto-oncogene, bHLH transcription factor)
- SDF2L1 (stromal cell derived factor 2 like 1)
- NPM3 (nucleophosmin/nucleoplasmin 3)
- LCN2 (lipocalin 2)
- F2RL1 (F2R like trypsin receptor 1)
- TSPAN5 (tetraspanin 5)
- DPT (dermatopontin)
- HMGA1 (high mobility group AT-hook 1)
- SERPINB5 (serpin family B member 5)
- ICAM1 (intercellular adhesion molecule 1)
- WARS1 (tryptophanyl-tRNA synthetase 1)
- GLRX (glutaredoxin)
- PHLDA1 (pleckstrin homology like domain family A member 1)
- KRT8 (keratin 8)
- IL13RA1 (interleukin 13 receptor subunit alpha 1)
- SPRY2 (sprouty RTK signaling antagonist 2)
- RND3 (Rho family GTPase 3)
- GPRC5A (G protein-coupled receptor class C group 5 member A)
- TACSTD2 (tumor associated calcium signal transducer 2)
- DUSP6 (dual specificity phosphatase 6)
- MMP9 (matrix metallopeptidase 9)
- ANXA3 (annexin A3)
- PFKP (phosphofructokinase, platelet)
- CHORDC1 (cysteine and histidine rich domain containing 1)
- PLA2G2A (phospholipase A2 group IIA)
- FOSL1 (FOS like 1, AP-1 transcription factor subunit)
- TCF4 (transcription factor 4)
- CXCR4 (C-X-C motif chemokine receptor 4)
- NNMT (nicotinamide N-methyltransferase)
- ENO1 (enolase 1)
- ODC1 (ornithine decarboxylase 1)
- CCDC86 (coiled-coil domain containing 86)
- AKAP12 (A-kinase anchoring protein 12)
- GNG11 (G protein subunit gamma 11)
- SPRED2 (sprouty related EVH1 domain containing 2)
- MCL1 (MCL1 apoptosis regulator, BCL2 family member)
- CD58 (CD58 molecule)
- TNFRSF21 (TNF receptor superfamily member 21)
- SLC16A3 (solute carrier family 16 member 3)
- HNRNPAB (heterogeneous nuclear ribonucleoprotein A/B)
- IFI16 (interferon gamma inducible protein 16)
- RRM2 (ribonucleotide reductase regulatory subunit M2)
- GSPT1 (G1 to S phase transition 1)
- TNFRSF12A (TNF receptor superfamily member 12A)
- ADAM9 (ADAM metallopeptidase domain 9)
- SERPINE1 (serpin family E member 1)
- MCAM (melanoma cell adhesion molecule)
- TGFBI (transforming growth factor beta induced)
- ETS2 (ETS proto-oncogene 2, transcription factor)
- SOX4 (SRY-box transcription factor 4)
- BHLHE41 (basic helix-loop-helix family member e41)
- EMP1 (epithelial membrane protein 1)
- AREG (amphiregulin)
- WDR3 (WD repeat domain 3)
- ACTN1 (actinin alpha 1)
- RNASE1 (ribonuclease A family member 1, pancreatic)
- TNC (tenascin C)
- CXCL9 (C-X-C motif chemokine ligand 9)
- P2RX5 (purinergic receptor P2X 5)
- ACTG2 (actin gamma 2, smooth muscle)
- RCC1 (regulator of chromosome condensation 1)
- CEMIP2 (cell migration inducing hyaluronidase 2)
- DDX21 (DExD-box helicase 21)
- MMP12 (matrix metallopeptidase 12)
- PFDN2 (prefoldin subunit 2)
- SPTBN1 (spectrin beta, non-erythrocytic 1)
- PDAP1 (PDGFA associated protein 1)
- AP1S1 (adaptor related protein complex 1 subunit sigma 1)
- TCIM (transcriptional and immune response regulator)
- MALL (mal, T cell differentiation protein like)
- INPP1 (inositol polyphosphate-1-phosphatase)
- ENO2 (enolase 2)
- TFPI2 (tissue factor pathway inhibitor 2)
- KRT18 (keratin 18)
- TMEM243 (transmembrane protein 243)
- GAL (galanin and GMAP prepropeptide)
- OSBPL10 (oxysterol binding protein like 10)
- IER3 (immediate early response 3)
- CXCL8 (C-X-C motif chemokine ligand 8)
- ATP2A2 (ATPase sarcoplasmic/endoplasmic reticulum Ca2+ transporting 2)
- BYSL (bystin like)
- FAM3C (FAM3 metabolism regulating signaling molecule C)
- SPRY1 (sprouty RTK signaling antagonist 1)
- NT5E (5'-nucleotidase ecto)
- NOLC1 (nucleolar and coiled-body phosphoprotein 1)
- ITGA6 (integrin subunit alpha 6)
- PMP22 (peripheral myelin protein 22)
- SPTAN1 (spectrin alpha, non-erythrocytic 1)
- PHLDA2 (pleckstrin homology like domain family A member 2)
- TGFBR2 (transforming growth factor beta receptor 2)
- TMC5 (transmembrane channel like 5)
- LIF (LIF interleukin 6 family cytokine)
- DPY19L1 (dpy-19 like C-mannosyltransferase 1)
- PNO1 (partner of NOB1 homolog)
- ITPR1 (inositol 1,4,5-trisphosphate receptor type 1)
- SRM (spermidine synthase)
- FABP5 (fatty acid binding protein 5)
- EPHA2 (EPH receptor A2)
- HES1 (hes family bHLH transcription factor 1)
- TM4SF1 (transmembrane 4 L six family member 1)
- SDC2 (syndecan 2)
- NOP16 (NOP16 nucleolar protein)
- HBEGF (heparin binding EGF like growth factor)
- IGHM (immunoglobulin heavy constant mu)
- MAFF (MAF bZIP transcription factor F)
- NOC3L (NOC3 like DNA replication regulator)
- PITPNC1 (phosphatidylinositol transfer protein cytoplasmic 1)
- ERG (ETS transcription factor ERG)
- CALU (calumenin)
- CCN1 (cellular communication network factor 1)
- GREM1 (gremlin 1, DAN family BMP antagonist)
- LGALS8 (galectin 8)
- SLC12A2 (solute carrier family 12 member 2)
- POU2AF1 (POU class 2 homeobox associating factor 1)
- ABCE1 (ATP binding cassette subfamily E member 1)
- STC1 (stanniocalcin 1)
- BAZ1A (bromodomain adjacent to zinc finger domain 1A)
- RAPGEF5 (Rap guanine nucleotide exchange factor 5)
- IGF1 (insulin like growth factor 1)
- ADM (adrenomedullin)
- GALNT7 (polypeptide N-acetylgalactosaminyltransferase 7)
- PUS7 (pseudouridine synthase 7)
- FAT1 (FAT atypical cadherin 1)
- ELK3 (ETS transcription factor ELK3)
- GEM (GTP binding protein overexpressed in skeletal muscle)
- IFRD2 (interferon related developmental regulator 2)
- TFF3 (trefoil factor 3)
- ITGB5 (integrin subunit beta 5)
- CAST (calpastatin)
- TFF1 (trefoil factor 1)
- MYDGF (myeloid derived growth factor)
